Organism: Homo sapiens
Source: Enrichr library LINCS L1000 Chem Pert
Set type: genes differentially expressed after treatment with a drug or compound
Resource: https://clue.io/

Up-regulated or higher (52):
- ADRA1A (adrenoceptor alpha 1A)
- CPD (carboxypeptidase D)
- NOS3 (nitric oxide synthase 3)
- CREB3L1 (cAMP responsive element binding protein 3 like 1)
- KATNA1 (katanin catalytic subunit A1)
- CEP72 (centrosomal protein 72)
- ASAP2 (ArfGAP with SH3 domain, ankyrin repeat and PH domain 2)
- HNRNPH3 (heterogeneous nuclear ribonucleoprotein H3)
- SOX11 (SRY-box transcription factor 11)
- ANGEL2 (angel homolog 2)
- WASHC3 (WASH complex subunit 3)
- CDKN2D (cyclin dependent kinase inhibitor 2D)
- AKT1 (AKT serine/threonine kinase 1)
- ATP6V0A2 (ATPase H+ transporting V0 subunit a2)
- HNRNPH2 (heterogeneous nuclear ribonucleoprotein H2)
- APOE (apolipoprotein E)
- ATXN10 (ataxin 10)
- CDC40 (cell division cycle 40)
- IDS (iduronate 2-sulfatase)
- AKR1B1 (aldo-keto reductase family 1 member B)
- DTL (denticleless E3 ubiquitin protein ligase adapter)
- PLEKHH3 (pleckstrin homology, MyTH4 and FERM domain containing H3)
- WNT7A (Wnt family member 7A)
- TAFAZZIN (tafazzin, phospholipid-lysophospholipid transacylase)
- DPT (dermatopontin)
- IL16 (interleukin 16)
- NPEPL1 (aminopeptidase like 1)
- ATG9A (autophagy related 9A)
- RPA1 (replication protein A1)
- GATA1 (GATA binding protein 1)
- PCLAF (PCNA clamp associated factor)
- HEBP1 (heme binding protein 1)
- ATP2B1 (ATPase plasma membrane Ca2+ transporting 1)
- HLTF (helicase like transcription factor)
- ANKRA2 (ankyrin repeat family A member 2)
- TBC1D1 (TBC1 domain family member 1)
- C1QB (complement C1q B chain)
- AP1S1 (adaptor related protein complex 1 subunit sigma 1)
- CEP76 (centrosomal protein 76)
- VAV3 (vav guanine nucleotide exchange factor 3)
- MLEC (malectin)
- ADH5 (alcohol dehydrogenase 5 (class III), chi polypeptide)
- CCHCR1 (coiled-coil alpha-helical rod protein 1)
- REEP4 (receptor accessory protein 4)
- ARHGEF3 (Rho guanine nucleotide exchange factor 3)
- RREB1 (ras responsive element binding protein 1)
- WSB2 (WD repeat and SOCS box containing 2)
- DCAF11 (DDB1 and CUL4 associated factor 11)
- INTS9 (integrator complex subunit 9)
- HLF (HLF transcription factor, PAR bZIP family member)
- HNRNPAB (heterogeneous nuclear ribonucleoprotein A/B)
- ABCF2 (ATP binding cassette subfamily F member 2)

Down-regulated or lower (20):
ARID3B, IKBKE, GIPC1, PLA2G2E, ZWILCH, CRISP3, BABAM2, ATXN7L1, CYP2A7, KLHL27, CAPRIN1, MAPKAPK2, RECK, EIF4EBP1, DDX3X, EED, IFNA2, CAPNS1, ABAT, ABCB6

Gene list: CPC008 PC3 24H-ncgc00167097-01-10.0
